Set: Mehp 20393 rat GSE4514 sample 3576
Species: Rattus norvegicus
Database: Enrichr library Drug Perturbations from GEO
Study: GSE4514
Set type: genes differentially expressed after treatment with a drug or compound
Resource: http://www.ncbi.nlm.nih.gov/geo/

Up-regulated or higher (372):
Focad, Bcl2l12, C9orf72, Kdm2b, Zfp386, Abhd17a, Morf4l1, Acyp1, Erhl1, Pfkp, Srp14, Lpcat3, Tcea2, Cep128, Stambp, Rnpep, Cox6b2, Dnaaf8, Crisp2, Nudt4, G6pc3, Plaat1, Rfx2, Dhx40, Xkr8,
Hadhb, Papolb, LOC501476, Prc1, Bag5, Rhoal1, Art3, Ttc21b, Pbk, Kctd16, Cfap184, Slc3a2, Ccnb2, Kif3b, Ubtd1, Gps1, Ppp1r42, Mkrn1, Trim14, Dnajb3, Spcs1, Ube2d2b, Ints4, Tspyl4, Btg1,
Mea1, Meig1, C2h1orf56, Git1, Fam50b, Hook2, Cep85, Tmed4, Cnot1, Limd2, Crat, Sec61a2, Cand1, Kpna2, Psmd8, Matr3, Izumo4, Fyco1, Tcp1, Pcbp3, Stx18, Dnaaf1, Echdc1, Catsperz, Fabp9,
Cfap144, Zpbp, Mrpl41, Cops6, Cfap161, C1h9orf40, Phf7, Adam2, Dynlrb2, Prxl2a, Gstm5, Nrdc, Cd320, Mroh4, Rpa1, Kank3, Skic8, Csnk2b, Ranbp3, Ybx1, Znhit1, Ldhc, Gstt3, Hspa2, Ndufb2,
Mpi, Sap18, Ypel1, Sephs2, Hagh, Aldh3a2, Cfap126, Spmap2, Slc2a8, Dnajc15, Strada, Lrrc51, Ccna1, Cpt1b, Alkbh3, Sumo1, Atp6v1g1, Bscl2, Rnf139, Pttg1, Chdh, Ldhal6b, Calm1, Slc26a8, Selenop,
Cetn1, Stard6, LOC363306, C8h15orf61, Arhgap20l1, Cfap418, Nsd2, Phospho2, LOC688560, Srrt, Aqp11, Mtx2, Ift20, Rnaseh2a, Drc1, Sirt2, Lancl1, Tekt3, Psmc3, Sord, Fam107b, Elof1, Actr1a, Pacrg, Cabcoco1,
Cog6, Sae1, Smg9, Ube2q2, Slc2a3, Eif5, Dnajb6, Tdrd7, Cpt2, Nup35, Rsph6a, Capns1, Ybx2, Bbip1, Ndufaf3, Nup88, Retreg2, Dnajb1, Zfp672, Pabpc1, Plaat5, Hbb-b1, Trafd1, Sdcbp, Vdac3,
Sugp2, Heatr4, C1h6orf118, Bcap29, LOC501091, Ldha, Aph1b, Morn4, Fuca1, Slc25a39, Eif2b2, HBA1, Iqub, Eif3l, Ccdc136, Gpx4, Fbp1, Uqcrfs1, Mlf1, Cchcr1, Tmbim4, Acrbp, Dyrk3, Dusp22, Adam3,
Phkg2, Nasp, Kdm4d, Mfn2, Tmbim7, Hdgfl1, Aurka, Exosc5, Cfap20, C9h2orf69, Tekt4, Ash2l, Insl6, Arpc2, Rangrf, Zmynd10, Coxfa4l3, Phtf1, Ccdc92, Cct2, Tpi1, Cage1, Egln2, Degs1, Pias2,
Usp2, Arl2bp, Marchf11, Pgp, Cfap97, Ciapin1, Gfus, Recql, Kif3a, Isca1, Pelo, Crbn, Ipo4, Gmcl1, Pex13, Thop1, Hspa4l, Fbxw5, Rb1cc1, Cimip4, Elapor1, Hspa5, Tomm70, Wdr54, Spata6,
Tcam1, Cmtm2a, Nudt18, Ndufa6, Rchy1, Aurkc, Cfap36, Cbx7, Tbp, Fam98a, Cds1, Pcgf1, Dr1, Zfp646, Odf2, Tpgs2, Hspb9, Gsto2, Washc3, Vdac2, Cep63, Polr2k, Ift46, Eif4g2-ps1, Actl7b,
Slc13a5, Hbbl1, Dynlt1, Arf1, Adam32, Lyar, Espl1, Ap3b1, Bspry, Ide, Chmp2a, Dctn2, Btaf1, Nedd8, Asrgl1, C8h11orf71, Lrrc46, Ddx25, Gnpat, Cimip1, Fam89b, Siral2, Hk1, C8h3orf62, Ccdc74a,
Pdcd2l, Cdca8, Atoh8, Eif3b, Cdc42ep3, Fam178b, Ankrd10, Cetn3, Efhd1, Polr1d, Cox4i1, Kat7, Tbpl1, LOC100363351, Atxn7l3b, N4bp2l2, Pcm1, Haus4, Ptpa, Egr1, Rhno1, Resp18, Hyls1, Ptbp1, Kat5,
Cops4, Vrk3, Tcfl5, Txnrd3, Pde4dip, Sccpdh, Svip, Tex14, Ppp3r2, Pwwp3a, Qrich2, C2h4orf46, Jkampl, Rnf19a, Ran, Mgll, Cetn4, Dync1i2, Supt20h, Chrne, Ptpmt1, Ggnbp1, Elovl2, Odf4, Tcp11,
Psme4, Ybx3, Cct3, Tmem97, Chrac1, Rdh11, Spata1, Pomt1, Elob, Rbm44, Morn5, Cyld, Ndufa12, Trip12, Slco6b1, Eef1g, Usp1, Dync2h1, Ube2j2, Sdf2l1, Hcfc2, Dync1li2

Down-regulated or lower (228):
Aard, Abhd4, Acot7, Actb, Aldh1a1, Aldoa, Anp32a, Anp32b, Atp5mc1, Atp5mc3, Atp5mf, Atp5mk, Atp5pd, Atxn2, Bcas2, Bst2, Calm2, Ccnd2, Cdc42, Cebpz, Cited1, Cldn11, Clk1, Clu, Col3a1,
Copg2, Coprs, Cox6a1, Ctnnb1, Cul4a, Cyct, Defb24, Dhx9, Dpysl2, Dynll1, Eef1a1, Eif1, Eif3g, Eif3m, Eny2, Erh, Espn, Etl4, Fabp5, Fam216a, Fat1, Fau, Fbl, Fdps, Fth1,
Ftl1, Gamt, Glrx3, Gstp1, Hat1, Hdac2, Hibadh, Hmgb1-ps33, Hmgb2, Hmgcs1, Hmgn1, Hmgn2, Hnrnpa0, Hnrnpa2b1, Hnrnph1, Hnrnpk, Hnrnpl, Hnrnpu, Hsd3b1, Hspa8, Hspd1, Hspe1, Hypk, Igfbp7, Inha,
Klhl9, Laptm4a, Ldhb, LOC100360491, LOC100363838, Rpl37a-ps12, Rbbp4, Pja1, H2az2, C5h8orf88, Lrrc58, Macroh2a1, Maged1, Map3k1, Marcksl1, Mgst1, Mier3, Mif, Mmd2, Mrfap1, Mrpl33, mt-Cytb, mt-Nd1, mt-Nd2, mt-Nd3,
Mt3, Mterf3, Nckap1, Ndufa1, Ndufab1, Ndufb11, Ndufb4, Ndufb7, Ndufs5, Nfat5, Nop53, Nsa2, Nucleolin, Nudc, Nup153, Ola1, Oxr1, Pdap1, Pdcd5, Pgam1, Pgpep1, Plppr4, Polr2b, Pomp, Ppia,
Prkra, Prmt1, Psap, Psat1, Ptgr1, Ptma, Rab14, Rack1, Rad21, Rbbp7, Rbm3, Rbm39, Rbbp4l1, Rhoa, Rpl10, Rpl11, Rpl13a, Rpl18, Rpl19, Rpl21, Rpl22, Rpl23, Rpl26, Rpl27, Rpl27a,
Rpl28, Rpl29, Rpl31, Rpl32, Rpl34, Rpl35, Rpl36a, Rpl37, Rpl38, Rpl41, Rpl5, Rpl7a, Rpl8, Rplp1, Rps10, Rps11, Rps12, Rps14, Rps15, Rps15a, Rps17, Rps18, Rps19, Rps20, Rps21,
Rps23, Rps24, Rps25, Rps26, Rps27, Rps27a, Rps28, Rps29, Rps3a, Rps4x, Rps5, Rps8, Sarnp, Serf1, Serinc1, Set, Sfr1, Shbg, Slc25a4, Slmap, Smc4, Snrpd2, Snrpd3, Snrpel1, Snrpf,
Sod1, Sparc, Spc25, Srrm2, Srsf9, Stmn1, Stub1, Sub1, Swi5, Timm13, Tma7, Tmsb10, Tmsb4x, Tpt1, Trio, Tsx, Ttyh1, Txnip, U2af1, Uba52, Uba6, Uqcrh, Vapa, Vim, Wfdc10a,
Zdhhc20, Zfp280b, Zwint
